Organism: Rattus norvegicus
Source: Enrichr library Aging Perturbations from GEO
Set type: genes differentially expressed between older and younger samples
Resource: http://www.ncbi.nlm.nih.gov/geo/

Up-regulated or higher (383):
Acan, Acta2, Actb, Actg1, Aebp1, Ahnak, Alpl, Anxa1, Anxa2, Anxa5, Ap2m1, Apoe, App, Aqp1, Arf1, Arf4, Arf6, Arpc4, Arsb, Aspn, Atp5pb, Atp6ap1, Atp6v0c, Atp6v1a, Atp6v1b2,
Atp6v1c1, Atp6v1d, Atp6v1f, B2m, Bax, Bclaf1, Becn1, Bgn, Bnip3l, Btg1, C1qtnf6, C1r, Calm2, Calr, Capg, Capn6, Capza1, Cd151, Cd200, Cd36, Cd48, Cd53, Cd59b, Cd63, Cd74,
Cd81, Cd82, Cd9, Cdipt, Cdkn1a, Ckb, Clta, Cltc, Cnn3, Col12a1, Col15a1, Col1a2, Col3a1, Col5a1, Col5a2, Copz1, Copz2, Cox4i2, Cpd, Cpe, Crabp2, Crip2, Crispld2, Crtap, Csrp1,
Csrp2, Cst3, Cstb, Ctsb, Ctsd, Ctsh, Ctsk, Ctsl, Ctss, Cxxc5, Dab2, Dad1, Dbn1, Dcakd, Dcn, Ddx3x, Dync1h1, Dynll1, Eef1a1, Eef1g, Egr1, Eid1, Eif2b2, Eif2s3, Eif3d,
Eif4e2, Eif4g2, Eloc, Emb, Eno1, Eno2, F2r, Fabp4, Fabp5, Fabp6, Fam234a, Fmod, Fn1, Foxn3, Frmd6, Fstl1, Fth1, Ftl1, Fuca1, Gabarap, Gdi2, Glud1, Gnai2, Gnai3, Gnas,
Gng10, Gns, Gpc1, Grb10, Grn, Gusb, Hmga1, Hmgb1, Hmgb1-ps33, Hmox1, Hnrnpa2b1, Hnrnpa3, Hnrnpab, Hnrnpk, Hspa8, Ibsp, Id2, Idh3g, Ifitm3, Igf1, Inf2, Itgb1, Itm2b, Itpr3, Kank2,
Klf6, Klhl41, Lamc1, Lamp2, Lbh, Lgals1, Lgals3, Lipa, Litaf, Lmna, Hbbl1, LOC100362049, LOC100362543, Rps24l7, Rpl19l4, Rbm39, LOC257642, Fcgr2al1, LOC687048, Stmp1, Rpl23a-ps20, Lox, Loxl1, Lrrc59, Lum,
Lyz2, Mcrip1, Mgp, Mgst1, Mmp12, Mmp13, Mmp14, Mmp2, Mmp9, Morf4l2, Mrfap1, Mrpl3, mt-Atp6, mt-Co1, mt-Nd5, Mt1a, Myadm, Mycbp2, Myh3, Myh6, Myh7, Myl12a, Myl6, Myl6b, Naca,
Natd1, Ncoa4, Nedd4, Nedd8, Ninj1, Nme1, Nnt, Npepps, Npm1, Nrarp, Nrp1, Nucb1, OLR1696, P4ha1, P4hb, Nupr1, Paics, Papss1, Papss2, Pdia3, Pdlim1, Pea15, Pfn1, Pgam1, Pitpna,
Plagl1, Plec, Plin2, Plod1, Plod2, Plod3, Plpp1, Pmepa1, Pnrc2, Postn, Ppia, Ppp2r1a, Ppt1, Prdx1, Prnp, Prr13, Prss35, Psap, Ptgfrn, Ptma, Ptov1, Pttg1ip, Rab11a, Rab11fip3, Rab5b,
Rab6a, Rack1, Rap1b, Rcn3, Rpl8l1, Hmgb2l2, RGD1562409, Rpl12l2, Cd36l1, Rhob, Rpl10, Rpl10a, Rpl11, Rpl12, Rpl13a, Rpl14, Rpl15, Rpl18, Rpl18a, Rpl19, Rpl21, Rpl22, Rpl23, Rpl24, Rpl26,
Rpl27, Rpl27a, Rpl28, Rpl29, Rpl3, Rpl31, Rpl35, Rpl37, Rpl39, Rpl4, Rpl41, Rpl5, Rpl6, Rpl8, Rpl9, Rplp0, Rpn2, Rps10, Rps11, Rps12, Rps15, Rps15a, Rps16, Rps17, Rps19,
Rps23, Rps26, Rps27a, Rps3a, Rps4x, Rps5, Rps6, Rps7, Rps8, Rps9, RT1-Ba, RT1-Da, Runx1, S100a10, S100a4, Sdcbp, Sec11a, Sec61b, Sec62, Selenop, Serinc5, Serpine2, Serpinh1, Sfxn3, Sgk1,
Sirt2, Slc25a5, Slc3a2, Snd1, Snrnp70, Snrpel1, Sparc, Sparcl1, Spon1, Spp1, Srsf11, Srsf2, Ssr3, Ssr4, St6gal1, Sult5a1, Tagln, Tbc1d2b, Tcn2, Thbs4, Thy1, Timp1, Timp2, Tmbim6, Tmed2,
Tmem59, Tmsb10, Tmsb4x, Tnn, Tns3, Tomm6, Tor1aip1, Tpm4, Tprg1l, Tpt1, Tsc22d1, Tspan3, Ttc3, Tuba1a, Tuba1b, Tubb5, Tubb2b, Txn2, Txnrd1, Uba52, Ucp2, Ugdh, Use1, Vat1, Vcp,
Vim, Vmp1, Ywhab, Ywhag, Ywhah, Ywhaq, Ywhaz, Zfand6

Down-regulated or lower (216):
Ppp1r1a, Hbb-b1, Pygm, Myh4, Tpm1, Pth1r, Tnnt3, Vdac1, Ndufb4, Myl2, Cpt1b, Slc25a3, RT1-T24-4, Bin1, LOC100363434, Pkia, RT1-A2, Mybpc1, Ndufb6, Acadm, Tma7, Acp5, Atp5f1b, Uqcrfs1, Slc25a4,
Col11a1, Mybph, Tpi1, Akr1a1, Rpl7a, Selenow, Gstm2, Mgst3, Dnaja2, Tufm, Mapk6, Gpx4, Psmb1, Cox6b1, Cox7a2, Ndufa3, Cox5a, Cox7a2l, Asb2, Acta1, Pomp, mt-Co2, Pdk2, Jph2, Ckmt2,
LOC501503, Atp5pd, Myl11, Akr1b1, Kcnj11, Tnni2, RT1-CE16, Ndufb10, Ubb, Pgm1, Ldb3, Dlat, Col2a1, Ndufb3, Dlst, Cacng1, Cacna2d1, Ndufa9, Coxfa4, LOC100361879, Ndufs7, Ndufc1, Ndufb2, Ptp4a2,
Got1, HBA1, Dhrs7c, Serinc1, Hsp90ab1, Slc2a4, Map2k2, mt-Co3, Mdh1, Gpd1, Mapk14, Des, Psmb2, Gapdh, Acadl, Hadha, Slc25a11, Ptgis, Pfkm, Oaz1, Ndufa8, Hspd1, Cryab, Hspb6, Hspb2,
LOC100362110, Cnbp, Pkm, Ckm, Fabp3, Pgam2, Mybpc2, Rpl3l, Cox4i1, Bag6, Atp1a2, Ndufs8, Ybx3, Mdh2, Eno3, Hnrnpu, Rpl30, Atp2a1, Ndufab1, Myh2, Aldoa, Cycs, Ndufv2, Sod1, Ubc,
Cacna1s, Atp5f1e, Myh1, Atp5po, Park7, Rpl32l3, Rrad, Apoa4, Crp, Ccng1, Cox7b, Ybx1, Nexn, Ndrg2, Ctdsp1, Gas5, Rpl17, Ndufa5, Uqcrc2, Tle5, Myl3, G0s2, Actn2, Asph, Ndufb8,
Mpc1, LOC499355, Txnip, Kctd13, Atp5f1c, Ca3, Gpx3, Slc37a4, Pvalb, Ampd1, Myl1, Ndufa6, Tcap, Cyc1, Idh2, Col1a1, Arf5, LOC499182, Flnc, Fau, Sod2, Psmb4, Rps3, Hras, Klk1,
Pdlim3, Cox6a2, Aldh1a1, Hadhb, Omd, Rpl17-ps1, Atp1b3, Dtd1, Ndufb9, mt-Cytb, Ankrd1, H19, Casq1, Ube2b, Fxyd1, Nphp1, Uqcr11, Ldha, LOC100366233, Blmh, Fhl2, Hspb1, Ak1, Tnni1, Atp5mc1,
mt-Nd4, Psmb5, Eef1a2, Rxrg, Eif4a2, Ndufs6, Ndufv3, Hsf1, RT1-CE12, Tecr, Cox5b, Tnnc2, Gmpr, Bglap, Ndufb5, Ppp1cc, Cox8b

Gene set: Rat femur 28 weeks vs 54 weeks GDS509 aging:271
Study: GDS509
